CPC008 A375 24H-ncgc00167098-01-10.0
Homo sapiens, Enrichr library LINCS L1000 Chem Pert

Set type: genes differentially expressed after treatment with a drug or compound
Resource: https://clue.io/

Up-regulated or higher (132):
- ACAA2 (acetyl-CoA acyltransferase 2)
- ADA (adenosine deaminase)
- ADD3 (adducin 3)
- ADGRG1 (adhesion G protein-coupled receptor G1)
- ADRA1A (adrenoceptor alpha 1A)
- ALDH7A1 (aldehyde dehydrogenase 7 family member A1)
- ANGEL2 (angel homolog 2)
- ANKRA2 (ankyrin repeat family A member 2)
- APBA1 (amyloid beta precursor protein binding family A member 1)
- APMAP (adipocyte plasma membrane associated protein)
- ARHGAP28 (Rho GTPase activating protein 28)
- ASAP2 (ArfGAP with SH3 domain, ankyrin repeat and PH domain 2)
- ATP5F1D (ATP synthase F1 subunit delta)
- ATP6V0A2 (ATPase H+ transporting V0 subunit a2)
- ATXN10 (ataxin 10)
- AURKA (aurora kinase A)
- BPESC1 (blepharophimosis, epicanthus inversus and ptosis candidate 1)
- BRD3OS (BRD3 opposite strand)
- CBLB (Cbl proto-oncogene B)
- CCKBR (cholecystokinin B receptor)
- CCND2 (cyclin D2)
- CDC14A (cell division cycle 14A)
- CDC14B (cell division cycle 14B)
- CEP104 (centrosomal protein 104)
- CLCNKB (chloride voltage-gated channel Kb)
- CLN5 (CLN5 lysosomal BMP synthase)
- COPZ2 (coat protein complex I subunit zeta 2)
- COX7C (cytochrome c oxidase subunit 7C)
- CPA1 (carboxypeptidase A1)
- CPA2 (carboxypeptidase A2)
- CREBL2 (cAMP responsive element binding protein like 2)
- CRTAP (cartilage associated protein)
- CST6 (cystatin E/M)
- CYP51A1 (cytochrome P450 family 51 subfamily A member 1)
- DCAF11 (DDB1 and CUL4 associated factor 11)
- DDX28 (DEAD-box helicase 28)
- DDX31 (DEAD-box helicase 31)
- DECR2 (2,4-dienoyl-CoA reductase 2)
- DICER1 (dicer 1, ribonuclease III)
- DIMT1 (DIM1 rRNA methyltransferase and ribosome maturation factor)
- DMWD (DM1 locus, WD repeat containing)
- DTX2 (deltex E3 ubiquitin ligase 2)
- EFCAB14 (EF-hand calcium binding domain 14)
- EHD2 (EH domain containing 2)
- ENPP1 (ectonucleotide pyrophosphatase/phosphodiesterase 1)
- EPOR (erythropoietin receptor)
- EZH2 (enhancer of zeste 2 polycomb repressive complex 2 subunit)
- FBLN2 (fibulin 2)
- FN1 (fibronectin 1)
- FSD1 (fibronectin type III and SPRY domain containing 1)
- GAPDH (glyceraldehyde-3-phosphate dehydrogenase)
- GMDS (GDP-mannose 4,6-dehydratase)
- GPRASP3 (G protein-coupled receptor associated sorting protein family member 3)
- HLA-DRA (major histocompatibility complex, class II, DR alpha)
- HOMER2 (homer scaffold protein 2)
- HSPA1L (heat shock protein family A (Hsp70) member 1 like)
- HTR3A (5-hydroxytryptamine receptor 3A)
- HUNK (hormonally up-regulated Neu-associated kinase)
- HUS1 (HUS1 checkpoint clamp component)
- IFNGR1 (interferon gamma receptor 1)
- IFNW1 (interferon omega 1)
- IGHM (immunoglobulin heavy constant mu)
- IGKC (immunoglobulin kappa constant)
- IL16 (interleukin 16)
- INTS1 (integrator complex subunit 1)
- INTS9 (integrator complex subunit 9)
- IQCH (IQ motif containing H)
- KAT8 (lysine acetyltransferase 8)
- KDM4A (lysine demethylase 4A)
- KIAA0509
- KIAA0513 (KIAA0513)
- KIF18B (kinesin family member 18B)
- KLHL20 (kelch like family member 20)
- KLHL26 (kelch like family member 26)
- KRT19P2 (keratin 19 pseudogene 2)
- KRT4 (keratin 4)
- LAMP2 (lysosome associated membrane protein 2)
- LAPTM5 (lysosomal protein transmembrane 5)
- LGALS8 (galectin 8)
- LHX1 (LIM homeobox 1)
- MAP2K2 (mitogen-activated protein kinase kinase 2)
- MEIS3P1 (Meis homeobox 3 pseudogene 1)
- MLEC (malectin)
- MPZL1 (myelin protein zero like 1)
- MSX1 (msh homeobox 1)
- MTMR7 (myotubularin related protein 7)
- NBR1 (NBR1 autophagy cargo receptor)
- NCAM1 (neural cell adhesion molecule 1)
- NCAPD2 (non-SMC condensin I complex subunit D2)
- NCR3 (natural cytotoxicity triggering receptor 3)
- NFKBIA (NFKB inhibitor alpha)
- NPEPL1 (aminopeptidase like 1)
- NPM1 (nucleophosmin 1)
- NR2E3 (nuclear receptor subfamily 2 group E member 3)
- NRIP3 (nuclear receptor interacting protein 3)
- OGFOD1 (2-oxoglutarate and iron dependent oxygenase domain containing 1)
- OLFML2B (olfactomedin like 2B)
- P4HA2 (prolyl 4-hydroxylase subunit alpha 2)
- PAGR1 (PAXIP1 associated glutamate rich protein 1)
- PATJ (PATJ crumbs cell polarity complex component)
- PCNA (proliferating cell nuclear antigen)
- PGAM1 (phosphoglycerate mutase 1)
- PIGF (phosphatidylinositol glycan anchor biosynthesis class F)
- PKLR (pyruvate kinase L/R)
- PPCDC (phosphopantothenoylcysteine decarboxylase)
- PPFIBP2 (PPFIB scaffold protein 2)
- PRDM10 (PR/SET domain 10)
- PRDM16 (PR/SET domain 16)
- PRPF4 (pre-mRNA splicing tri-snRNP complex factor PRPF4)
- PSG1 (pregnancy specific beta-1-glycoprotein 1)
- QKI (QKI, KH domain containing RNA binding)
- REEP4 (receptor accessory protein 4)
- REEP5 (receptor accessory protein 5)
- RPA1 (replication protein A1)
- SYT11 (synaptotagmin 11)
- TAPBPL (TAP binding protein like)
- TBC1D1 (TBC1 domain family member 1)
- TCF12 (transcription factor 12)
- TFCP2 (transcription factor CP2)
- TM4SF1 (transmembrane 4 L six family member 1)
- TRAM2 (translocation associated membrane protein 2)
- TSKU (tsukushi, small leucine rich proteoglycan)
- UBE2C (ubiquitin conjugating enzyme E2 C)
- UBE3C (ubiquitin protein ligase E3C)
- UBQLN2 (ubiquilin 2)
- ULK2 (unc-51 like autophagy activating kinase 2)
- WASHC3 (WASH complex subunit 3)
- WNT7A (Wnt family member 7A)
- WSB2 (WD repeat and SOCS box containing 2)
- XK (X-linked Kx blood group antigen, Kell and VPS13A binding protein)
- YRDC (yrdC N6-threonylcarbamoyltransferase domain containing)
- ZKSCAN5 (zinc finger with KRAB and SCAN domains 5)

Down-regulated or lower (72):
ZYX, ADCY2, CAPNS1, C6orf62, GPAA1, MYL9, ZSCAN16, TFDP1, PIN1, EEF1D, SHB, BCAT1, DUSP3, CPNE3, PLXNA1, SIRT3, ANO2, ASAP3, ASPH, CAPRIN1, BCL2, ASB1, ARID1A, BLK, EBP,
CCDC40, CES3, ADI1, CCDC33, CD69, BCAP29, ZNF451, DHRS2, CASS4, ZP2, AKR1C1, BHMT2, HADHB, PRAF2, GAPDH, CACNB1, OPLAH, DYNC2LI1, COL8A1, GREM2, CREBZF, ADGRE5, GP2, ZSCAN12, ARHGAP25,
RETREG2, CMPK1, DCPS, EGFR, CEACAM5, COL5A1, MELK, GAR1, ZNF839, ERAP1, ADGRB3, RAB3A, DLK2, FMO2, ANO1, BABAM2, HFE, DPY19L2P2, ZPBP, LSR, ZZEF1, COL4A6
